# Tsc2 inactivating mutation mouse GSE40630 sample 2482

Organism: Mus musculus
Source: Enrichr library Gene Perturbations from GEO
Set type: genes differentially expressed after knockdown, knockout, mutation or overexpression of the named gene
Resource: http://www.ncbi.nlm.nih.gov/geo/

Up-regulated or higher (148):
4930578G10Rik 5730408K05Rik Actb Alb Alkbh6 Anp32a Apod Arpc2 Atp5mc1 Atp6-ps B2m Bex2 Bex3 Calm1 Calm2 Canx Cox4i1 Cox6a1 Cox7a2 Cox7b Cox7c-ps1 Crebl2 Cst3 Dynlt1a Edf1
Eif4e3 Eno1 Erdr1x Etnppl Fam107a Fau Fth1 Ftl1 Gabarapl2 Rgs16 Gdf10 Gdf7 Cycs Gm15466 Gng13 Hba-a1 Hba-x Hmga1 Hsp90ab1 Klf14 Krtap10-22 Krtap17-1 Krtap5-3 Krtap5-4 Ldhb
LOC100048884 Lrrc75b Ly6a Mapk4 Mir207 Mir328 Mpc1 mt-Co2 Mt1 Mt3 Mt4 Mup2 Mup3 Mup7 Ndufa11 Ndufa8 Nefl Nefm Oaz1-ps Or4c126 Or52a5 Pcp2 Pcp4 Pgk1 Pgp
Pkm Pak1 Pld6 Ppia Ppp1cb Ppp1r17 Prxl2a Ptgds Ptma Ptms Pvalb Rabac1 Rmrp Rn18s Rn7sk Rnu2-10 Rnu5g Rny1 Rny3 Rpl10l Rpl12 Rpl18 Rpl18a Rpl19 Rpl21
Rpl28 Rpl3 Rpl32l Rpl34 Rpl35 Rpl36al Rpl37 Rpl39 Rpl41 Rpl7a Rpl9 Rprl1 Rprl2 Rprl3 Rps11 Rps5 Rps6 Scarna17 Septin7 Sh3gl2 Slc24a2 Slc4a4 Snap25 Snora52 Snora73a
Snora7a Snord104 Snord115 Snord116 Snord57 Snord82 Snu13 Strap Sumo2 Synpr Tbc1d8 Tceal3 Tecr Timp4 Trir Ttr Tuba1a Ubb-ps Ubc Uba52 Uqcc2 Uqcrb Ywhae

Down-regulated or lower (452):
2900097C17RIK, 6430548M08Rik, A930024E05Rik, Aco2, Acss2, Adcy1, Adcy2, Adcy8, Adgrb2, Adgrl1, Adipor2, Agpat5, Ajm1, Ak4, Akap19, Alad, Ap2m1, Aplp1, App, Appbp2, Arel1, Arf1, Arf3, Arl2bp, Arl8a,
Asic1, Atp1a1, Atp1a2, Atp1a3, Atp1b1, Atp1b2, Atp2a2, Atp5if1, Atp6ap1, Atp6ap2, Atp6v0a1, Atp6v0c, Atp6v0e2, Atp6v1a, Atp6v1b2, Atp6v1g2, Atp9a, AU022252, AY036118, B3gat1, Bace1, Banf1, Basp1, Bcan, Bend6,
Bnip3l, Bpnt2, Brd2, Brsk2, Bsg, Btbd2, C1qtnf4, Ca4, Cabp7, Cacna1b, Cacna2d1, Cacnb4, Cacng8, Calb2, Calm3, Camk2b, Capns1, Cbln1, Cbln3, Ccdc25, Ccni, Cd81, Cdc42, Cdk16, Cdk5,
Cds2, Cerk, Cfl1, Chmp5, Chp1, Chrm2, Chrnb2, Cldn11, Clip3, Clstn1, Clstn2, Cltb, Cntnap1, Cox6c, Cox8a, Cpe, Cplx1, Csrp1, Ctbp1, Ctsa, Cyc1, D330041H03Rik, D430041D05Rik, Dbi, Dbp,
Dcaf7, Dclk1, Dennd5a, Desi1, Dgcr2, Dhcr24, Dipk1b, Diras2, Disp2, Dnm1, Dpysl2, Dpysl5, Dusp1, Dvl3, Dynll2, Ece2, Eef1a1, Eef2, Ei24, Eif4a1, Eif4h, Elovl4, En2, Eno1b, Eno2,
Enpp2, Erg28, Faim2, Fam171b, Fam234b, Faxc, Fbxl16, Fbxo21, Fgf14, Fgfr1, Fndc4, Fos, Frrs1l, Fundc1, G6pc3, Gabarap, Gabbr1, Gabbr2, Gabra6, Gabrb3, Gabrg2, Gapdh, Get1, Gm10481, Gm10653,
Gm5177, Gm6194, Gm6981, Gna12, Gnai1, Gnb1, Golga7b, Got1, Got2, Gpd1, Gpm6a, Gpm6b, Gpr37l1, Gpr85, Gprc5b, Grin2b, Grina, Grm4, H1f0, H2ac19, H2ac22, H2ac23, H2ac7, H4c1, H4c14,
H4c18, H4c2, H4c3, H4c4, Hacd3, HIST1H2AP, Hk1, Hmgcs1, Hnrnpl, Hnrnpu, Hpcal4, Hspa8, Id4, Igsf21, Igsf9b, Il16, Inpp4a, Iqsec3, Itm2c, Jun, Jund, Kcna1, Kcnc3, Kcnk1, Kcnk9,
Kcnq2, Kctd2, Kctd6, Klc1, Lancl1, Laptm4a, Ldha, Lix1l, Lratd1, Lrp11, Lrrc4b, Lrrc8b, Lrrtm3, Lsm12, Luzp1, Lynx1, Malat1, Mapk14, Mapk9, Mbnl2, Meg3, Metrn, Mlc1, Mlf2, Mllt1,
Mobp, Mog, Morf4l2, Pfn2, Mpp3, Mpzl1, Psap, Mtcl3, Nars1, Ncdn, Ndrg3, Ndrg4, Ndufc2, Ndufs7, Nell1, Nell2, Neurod2, Neurod6, Nfia, Nlgn3, Npdc1, Nploc4, Cnp, Nptn, Nptx1,
Nr1d1, Nr4a1, Nr4a3, Nrep, Nrxn2, Ntf3, Nuak1, Numbl, Oat, Olfm1, Olfm3, Otub1, Otx2, Pagr1a, Paip1, Pak5, Paqr6, Park7, Pcbp2, Pcdh20, Peds1, Peg10, Pfdn2, Pgam1, Pgm2l1,
Phyhip, Plekhb1, Plekhb2, Pllp, Plp1, Plppr2, Ppid, Ppme1, Ppp1cc, Ppp2ca, Ppp2r1a, Ppp2r2b, Mbp, Prkcg, Prmt5, Psenen, Psma6, Psmb4, Psmb5, Psmd2, Ptbp2, Ptchd1, Purb, Pygb, Qdpr,
Rab11b, Rab1b, Rab21, Rab40c, Rac1, Rasgef1a, Rassf8, Rbbp7, Rbm3, Rbm8a, Retreg2, Rgs8, Rims1, Rims3, Cck, Rn28s1, Rn4.5s, Rnf187, Rnf207, Rnf227, Rpl4, Rpl7l1, Rps15a, Rps2, Rps20,
Rtn3, Rusc1, Scamp5, Scand1, Scd1, Schip1, Scn1b, Scn2b, Scrt1, Sec11c, Sec24c, Sec61a1, Sema7a, Septin11, Septin3, Septin8, Serinc1, Serinc3, Sfxn5, Sh3glb2, Slc10a4, Slc17a7, Slc18b1, Slc1a3, Slc20a1,
Slc22a17, Slc22a8, Slc25a12, Slc25a23, Slc2a1, Slc2a13, Slc32a1, Slc35f6, Slc3a2, Slc41a3, Slc6a1, Slc6a11, Slc6a17, Slc6a8, Slc6a9, Slc9a6, Slitrk4, Slitrk5, Smim14, Smpd1, Snord14d, Snord14e, Snrpb2, Snx3, Sod2,
Sox2, Sparcl1, Spock2, Sppl2a, Spry3, Srebf2, Srrm2, Srsf3, Ssbp2, Ssr1, St3gal3, Stk38l, Stx1b, Susd4, Sv2a, Sv2b, Syndig1, Syngr1, Syp, Syt1, Tceal1, Tceal5, Timm23, Tlcd3b, Tlcd4,
Tle5, Tmed4, Tmem127, Tmem130, Tmem145, Tmem163, Tmem178, Tmem184b, Tmem229b, Tmem230, Tmem25, Tmem50b, Tmem59l, Tmx2, Tob1, Tprg1l, Trappc3, Tril, Trnp1, Trp53inp2, Tsc2, Tsn, Tspan13, Tspan3, Tspan7,
Tspyl1, Tspyl4, Ttc9b, Ttyh1, Tuba1c, Tuba4a, Tubb2a, Tubb4a, Tubb5, Tubg1, Ube2d3, Ube2j1, Ube2k, Ube2z, Ubl3, Usp29, Usp39, Vamp1, Vamp2, Vapa, Vdac1, Vim, Vsnl1, Wdr82, Ypel3,
Ywhaz, Zic2

Study: GSE40630
